Tomelukast
Homo sapiens, Enrichr library LINCS L1000 Chem Pert Consensus Sigs

Set type: genes differentially expressed after treatment with a drug or compound
Resource: https://maayanlab.cloud/sigcom-lincs/#/Download

Up-regulated or higher (248):
GSTA1, HLA-DOB, XRCC6, CHMP6, FANCG, MT1M, RPS4Y1, MCM2, GYG1, ACO2, TXNDC9, IPO13, PFDN4, IL15RA, CNN1, DLD, PDGFRA, NUDC, USP15, COL6A1, CCNC, ENOPH1, PLXNB2, NDUFA6, MAGEA3,
CHEK2, MTCL1, FBLN1, TENT4A, PAK2, BIRC3, MYLK, COL15A1, P2RY14, PDCD10, CD99, TGDS, CHAC1, FKBP4, IDH2, RAMP1, REG1A, LGALS1, MRPS7, SLCO4A1, SYNM, TMT1A, INA, TTR, SERPINI1,
PSMA2, AGR2, CPE, HHEX, CCT2, RFX5, NUP85, ANKMY2, CNOT2, HSD17B2, ISG15, CXCL9, FAM13A, FOXF1, INPP5A, CXCL11, RRM2, PRAME, SORD, HLTF, ALDOB, CHN1, HABP2, SPARCL1, NCAPD3,
MPC1, HNMT, SERPINF1, RPN2, LGALS4, PTK2, GPC3, PPP1R3C, MMD, CCL19, ADCY1, SLC38A1, PHTF2, CRP, ORC1, CA2, PRKAR2B, MRPL18, MT1E, NCAPD2, FEZ1, CADM1, TCF21, APOH, SNRNP25,
PTGIS, KAT2B, ATAD2, COL14A1, REG1B, TPSB2, IDO1, APOA1, HSPH1, PPOX, DCP2, DEFA5, FABP6, RANBP1, HSPA8, HPGD, MOCOS, TFPI, LCN2, JCHAIN, KDM5D, MAGEA6, GATM, AGPAT5, PPP3CA,
GSTM3, CLEC10A, ADAMTS1, STIP1, EPHA3, E2F2, JPT1, PLA2G4A, PVALB, GREM1, CLIC2, BID, PLAAT3, EIF3G, ARG2, REG3A, MYH11, PTGES3, RPP38, PFKL, PFDN5, SOCS1, ADIRF, FXYD6, CPA2,
DCLK1, CENPM, TESK1, MDK, SCRG1, COL6A2, VBP1, TBL1XR1, MELK, MCAM, TFRC, DNAJA3, ANXA4, MATN2, IDE, CCL11, DES, FRZB, ENPP2, RBX1, NUDT1, ALB, TUBA4A, SPINK1, EIF1AY,
AGT, TUBA3D, EIF2S2, PLN, MAN1C1, CBS, MFAP4, DNAJA1, CEP57, CKB, EXOSC4, GSDMB, BLNK, APOC3, NEMP1, PSMC3, DPYSL2, CD40, RAB33A, TSPAN8, ZFPM2, ESPL1, IFIT1, PMP22, HPRT1,
ADARB1, ABHD3, ADAMDEC1, ANKRD46, DEFB1, PDE10A, LCP1, ACTG2, TFAP2A, TM4SF4, SNX10, FLNC, OLFM4, APOB, COXFA4, ITIH5, DYNLT1, WFDC1, CANT1, NAV3, LIMCH1, NGDN, MMP9, RASSF2, HBB,
ARNT2, CFH, MEST, FGFR2, EEF1A2, CFD, NUP107, APLP1, TBC1D9, UGT2B15, TIAM1, ADSL, PPP1R1A, PEG10, CHN2, HLA-DQB1, PIN1, STK39, RSL24D1, HIC2, PRPSAP1, SYNGR2, C7

Down-regulated or lower (242):
ABCA1, ABHD4, ACP6, ADORA2B, AGTPBP1, AGTR1, AHI1, AKR1C2, AKR1C3, ALDH2, ALDH3A1, ALDH3A2, ALOX5AP, AMACR, ANXA6, AQP3, AREG, ATP1A1, ATP8A1, BAX, BBOX1, BCAT1, BCL3, BCL6, BEX1,
BHLHE41, BMP7, C5AR1, CA12, CASP2, CCN1, CCN2, CD14, CD163, CD36, CD44, CD59, CDC14B, CDH2, CDKN1A, CHL1, CHP1, CHRDL1, CLASRP, CLDN3, CLIC3, CLIC5, CLK4, CLPX, CLU,
CRABP2, CST1, CTNNA2, CTSB, CTTN, CXCL12, CXCL3, CYBB, DAAM1, DACH1, DHCR24, DKK1, DLK1, DLST, DPYD, DSP, EDNRB, EFNA1, EFNB2, EMP1, EMX2, EPHX1, EPS8L2, EREG, ESR1,
F2R, FABP4, FAR2, FBN2, FBXO11, FCER1A, FCN1, FKBP10, FMO2, FNDC3B, FOSL1, FOSL2, GAS1, GASK1B, GLUL, GNAI1, GSTA4, GTF2H4, HAS2, HBEGF, HECA, HERPUD1, HGSNAT, HIPK3, HLA-DQA1,
HMOX1, HOMER3, HOOK2, ID4, IFI27, IFRD1, IGFBP4, IL6R, IRS2, ITGAM, JMJD6, KIAA0753, KIF1B, KLF10, KLF4, KLF5, KLHL24, KLK10, KLK11, KLK6, KRCC1, KRT15, LTA4H, LY6D, LYPD1,
LZTS3, MAFB, MAFF, MAPK13, MARCKS, MARK4, MBOAT7, MCL1, MCOLN1, MFAP2, MMP19, MRPS2, MSLN, MSRB2, MTA1, MUC5B, NCBP3, NDEL1, NDRG4, NEBL, NEU1, NFATC3, NPIPB3, NPR3, NR1D2,
NRIP3, NSG1, OPN3, OXTR, PAEP, PAM, PCGF1, PCK1, PCYOX1, PDK4, PDZD2, PELI2, PER1, PHACTR1, PHLDA1, PLAUR, PLCB1, PLSCR3, PNKP, PNMA2, POSTN, PPM1A, PPP1R13B, PPP1R13L, PRKCQ,
PRSS21, PTBP3, PTHLH, PTX3, RAB32, RABAC1, RAD23B, RBP1, RELB, REST, RGS4, RIOK3, RIT1, RND3, RNF167, RRBP1, SCAMP1, SCG5, SCGB2A2, SEC61B, SEMA4D, SERPINB2, SLC7A11, SMAD5, SMC1A,
SPIN1, SPOCK2, SPRY2, SQSTM1, STAB1, STK38L, SULT2B1, SYT11, TAF9B, TANK, TARBP1, TAX1BP3, TENM4, TFF1, THBD, THBS1, THBS4, TIMM9, TIMP4, TLE4, TLR4, TMOD3, TNFAIP3, TOR1A, TOX,
TPM4, TRAPPC3, TREM1, TXN, UCHL1, VCAN, VSIG4, WIF1, WIPI1, WT1, ZBTB38, ZDHHC11, ZFAND5, ZFP36, ZMAT3, ZNF185, ZYX
